Organism: Rattus norvegicus
Source: Enrichr library DrugMatrix
Set type: genes differentially expressed in rat or human cells and tissues after a compound
Resource: https://ntp.niehs.nih.gov/drugmatrix/

Up-regulated or higher (309):
Fat1, Slpi, Ugt2b7, Ptpn13, Cd14, Spp1, Hnrnpk, Larp4b, Tnfrsf12a, Col12a1, Sec11a, Lyz2, Serpina3n, Slc34a2, Oplah, Gstp1, Adss2, G0s2, Tmed10, Nlgn2, Rps15, Gabarap, Taldo1, Usp5, Perp,
Nr2f2, Ppp1r9b, Fads1, Hdac1, Eif4e2, Tln1, Nap1l4, Tmed2, Hpn, Cnot8, Arid2, Pcmtd2, Tsc22d1, Stmn1, Akt1, Col6a3, Il33, C1qbp, Mgp, Psmb10, Tprg1l, Eef1g, Smad5, C1qa, Lrp1,
Col6a1, Shisa5, Itgb1, Nap1l1, Nisch, Lcn2, Bgn, Id3, Anxa5, Clu, Cavin3, Slc4a4, Fbln5, Cyp4a8, Pcsk7, Rnf10, Kmt2b, Sdhd, Pck1, Plpp2, Ubr4, Arrdc1, Ythdf3, Ptgr1, Cp,
Cnn2, Wdr83os, Lamp1, Baat, Emc10, Gpx2, Kmt5a, Prelid1, Gstm1, Lgals3bp, Lgals1, Tmed9, C1qb, Pcolce, Sh3bgrl3, Tnc, Cd53, Agrn, Gpnmb, Selenop, Coa5, Manf, Tns1, Rps6, Esd,
Galnt11, Ccdc80, Pecr, Rpl39, Rps11, Rps20, Atp5mc3, Tjp1, Cotl1, Dennd5a, Bcap31, Gpat4, Lgals3, Ivns1abp, Copz1, Ppp1r18, Rfk, Zc3h7b, Tpt1, Nr0b2, RT1-DMb, Psme1, Cubn, Tspan8, Lcp1,
Kcna2, Prdx1, Prdx2, Slc48a1, Rbbp7, Fblim1, RGD1563521, Cxcl16, Anxa1, Gstt3, Phlda3, Sfpq, Csrp1, Rhoc, Hspa5, Vmp1, Clcn1, RGD1561181, Mpp1, Arhgdib, Rai14, Dazap1, Uso1, Plec, Chst10,
Arap1, Sdcbp, Vim, Ywhah, Col4a1, Mag, Cltc, Tomm22, Psmb3, Tgm2, Npm1, Ergic1, Tubb4b, Calm3, Cxxc5, Tuba1b, Rps8, Rexo2, Ppp2r1b, Tpm2, Fkbp1a, Ostf1, Dynll1, Grn, Ephx1,
Myadm, Srm, Cd44, Sec31a, Rps3a, Maf, Banf1, Slc6a18, Hmgb2, Nek6, Ccl2, Epcam, Glmp, Cdkn1c, Eef1b2, Ldha, Glod5, G6pd, Hand1, Mrps5, Fhl2, Rps19, Vps51, Prc1, Btbd2,
Glul, Crtap, Cnpy3, Prkci, Snn, Pabir1, Mgat3, Hcfc1r1, Akr1b15, Acaa1b, Hspa8, Gja1, Flna, C17h6orf62-ps1, Pts, Ccl6, Wipf1, Adamts1, Kti12, Arf4, Selenbp1, Cfl1, Folr1, Pnp, Tcp1,
Rarres2, Npc2, Fth1, Rere, Trappc2l, Col5a1, Rhoa, Wbp2, Rps10, Tpm4, Dsp, Tagln, Gars1, Hnrnpm, Col18a1, Rpl23, Slc66a3, Nptxr, Chd4, Dock8, Sf3b2, Trim28, Tyrobp, Tmem50a, Btf3,
Plac8, LOC685548, Abcc4, Selenow, Rhog, Rps17, Tacr1, Nedd4, Psmb7, Copa, Hnrnpa1, P4hb, Srrm2, Ctss, Itm2c, Ctsd, Tubb5, Rpl12, Eif4a1, C1qc, Cyp1b1, Etnk1, Zfp36l2, Clec4a3, Rpl32,
Hk1, Tagln2, Snx3, Hmga2, Septin4, Rack1, Rab5if, Ap2m1, Havcr1, Rpl10a, Snrpel1, Sptbn1, Rpl21, Gdi2, Tfg, Adora3, Myof, Vps25, Popdc2, Rpsa, Gclc, Araf, Ppfibp1, Dcn, Slc22a12,
Rpl10, Ldhal1, Kdelr1, Niban2, Tmem176a, Nherf1, Inhbe, Rpl29, Myh9

Down-regulated or lower (291):
Mcee, Mrfap1, Chd1l, Lgalsl, Cela1, Mal2, Echs1, Echdc1, Hbs1l, Nit1, LOC494529, HIST1H4B, Coprs, Retsat, Trappc6a, Thap4, Rab17, Zfp354a, Cox7b, Acadl, Cwc27, Gamt, Idh3g, Clta, Cxcl12,
Klk1b3, Fmo1, Cpq, Sod1, Nat8f3, Plpbp, Atp5f1d, Igfbp3, RGD1564906, Igfbp5, G6pc1, Gnmt, Dpp4, Plpp3, Ren, Crym, Lypla1, Ndufs6, Khk, Fmc1, Ncbp1, Rin2, Espn, Nudt4, Apcs,
Ltap1, Rida, Acss2, Pgk1, Prlr, Ggh, Umod, Bmal1, Slc22a1, Immt, Lias, Slc7a12, Slc25a30, Fbp1, Hnmt, Pole4, Atp5mc1, Cndp1, LOC690109, Cisd3, Vps29, Ndufb11, Abhd14b, Mrps23, Nlrp6,
Pyroxd2, Pah, LOC302085, Scnm1, Fmo3, Suclg1, Ube2b, Gal, Ndufb5, Atp6v1f, Hibadh, Anapc5, Akr1a1, Cdc50a, Acsm2, Calml4, Coq7, Mdh1, Hadhb, Cltrn, Ndufs7, Rnasek, Ces1c, Chpt1, Xylb,
Trir, Tmem252, Nit2, Sult1c2a, Acadm, Cisd1, Haao, Clpx, Fahd2a, Auh, Pxmp2, Lmbrd1, Adi1, Ldhb, Tgoln2, Sub1, Timm21, Chchd3, Bckdk, Ndufv2, Dao, Etf1, Eci3, Dhtkd1, Ldhd,
Eif5, Mtarc2, Psph, Hao2, Lrpap1, Mrpl16, Tff3, Bola1, Prodh2, Msrb1, Samm50, Mpc1, Dnpep, Kmo, Urod, Egf, Aldh6a1, Cycs, Dusp7, Mrpl28, Gclm, Mrpl15, Slc3a1, Ndufb7, Pccb,
Use1, Uqcrc2, Cdo1, Krt7, Aadat, Cmbl, Cryz, Gadd45a, Ppp1r1a, Clp1, Ndufb10, Dmgdh, Atp6ap2, Nrep, Fuom, Pklr, Spp2, Pcbp1, Upb1, Gpx3, Tceal9, Odc1, Ndufaf8, Akr1b1, Macrod1,
Atp5pb, Pcca, Ndufb8, Ehhadh, Cdh1, Ehd1, Slc25a4, Gatm, Ca2, Lhpp, Slco1a8, Tsc22d3, Thnsl2, RGD1565889, Defb1, Gucy1b2, Vdac3, Slco1a1, Acad8, Ivd, Bdh2, Grhpr, Bri3, H1f0, Atp5po,
Pgcka1, Acaa2, Mdh2, Acat1, Ndufa5, Vdac2, Degs1, Fam120a, Cstb, Mpnd, Prph, Lactb2, Ranbp1, Nnt, Osgin1, Gsta2, Cd74, Atp5f1a, Cpeb4, Dio1, Hspe1, Sar1b, Bpnt1, Acadvl, Depp1,
Dpp7, Mrps35, Aspa, PTHR1, Acy1, Hsd11b2, Ddc, Herpud1, Plekhb2, Gng13, Gpm6a, Ndfip1, Sfrp2, Acsl3, Dst, Scp2, Pttg1ip, S100a1, Gc, Decr1, Dcxr, Pxmp4, Rab29, Atp1b1, Inmt,
Slc45a3, Atp6v1a, Tst, Slc39a8, Iah1, Kiaa1191, Ppp1r1b, Alas2, Ndufa10l1, Sostdc1, Hsbp1, Abhd17c, Arl2bp, Isoc2b, Mrps7, Slc22a2, Fxyd2, Churc1, Slc16a1, Ankrd13c, Ndrg1, Calb1, Hadh, Echdc2, Psat1,
LOC103690178, Acta2, Vegfa, Cops2, Bckdhb, Sumo3, Pnrc1, Ahcy, Psma6, Atrnl1, Stard10, Comt, Bkgd, Gbe1, Vkorc1, Atp5f1c

Gene list: 2-Amino-4-Nitrophenol-625 mg/kg in CMC-Rat-Kidney-3d
